# KIR2DL4

Organism: Homo sapiens
Source: Harmonizome dataset LINCS L1000 CMAP CRISPR Knockout Consensus Signatures
Set type: gene perturbation
Association: gene-gene associations by differential expression of gene A following perturbation of gene B
Measurement: gene expression by L1000 assay

killer cell immunoglobulin-like receptor, two domains, long cytoplasmic tail, 4. Killer cell immunoglobulin-like receptors (KIRs) are transmembrane glycoproteins expressed by natural killer cells and subsets of T cells. The KIR genes are polymorphic and highly homologous and they are found in a cluster on chromosome 19q13.4 within the 1 Mb leukocyte receptor complex (LRC). The gene content of the KIR gene cluster varies among haplotypes, although several "framework" genes are found in all haplotypes (KIR3DL3, KIR3DP1, KIR3DL4, KIR3DL2). The KIR proteins are classified by the number of extracellular immunoglobulin domains (2D or 3D) and by whether they have a long (L) or short (S) cytoplasmic domain. KIR proteins with the long cytoplasmic domain transduce inhibitory signals upon ligand binding via an immune tyrosine-based inhibitory motif (ITIM), while KIR proteins with the short cytoplasmic domain lack the ITIM motif and instead associate with the TYRO protein tyrosine kinase binding protein to transduce activating signals. The ligands for several KIR proteins are subsets of HLA class I molecules; thus, KIR proteins are thought to play an important role in regulation of the immune response. This gene is one of the "framework" loci that is present on all haplotypes. Alternative splicing results in multiple transcript variants. [provided by RefSeq, Jul 2008] (NCBI Entrez Gene Database, 3805)

Increased expression (250):
CX3CR1, S100A7, CXCL8, MME, PRPF4, LOX, F2RL1, SCGB2A2, THBS2, TNFSF10, HEY1, MYBPC1, GCA, THBS4, LGALS4, GNAS, CREB3L1, GMDS, CSTA, GRB7, KRT23, PPBP, PRKAR2B, ADD3, TYRP1,
ADIPOQ, FMO1, TMT1A, ATP1A2, COL15A1, PLEKHJ1, SERPINF1, KRT20, FBN2, FOXG1, MAP2K6, HSDL2, GPC3, EMX2, MARCKSL1, TFRC, DOK5, TPK1, NIBAN1, COL5A2, ROBO1, TIMM22, ABLIM1, BMP7, TFF3,
IKBKE, SORL1, PSMD4, NOX4, ST14, CLEC2B, OPHN1, LRRC17, PXDN, FST, TNFRSF10B, FLOT1, DDX11, SCD5, RGS5, PRKCA, SCGB2A1, HERPUD1, NQO2, NDUFA8, TNFAIP6, STK39, PAK1, SPARC, KCNJ15,
ISG20, CDH6, AMDHD2, SRPX2, CCNG1, WIPI1, CXCL14, GMFG, PIP, RCAN1, MUC2, TCL1A, PLIN3, ETS1, LXN, EVI2A, SYNGR2, CLCN4, PLXDC1, DAXX, HAL, HOMER1, MYOT, ACTA2, NSA2,
TPI1, DNAJC22, TIMP4, RPL36, ZIC1, SCGB1D2, CHEK2, ARHGAP32, RAB6B, CHAC1, SLC12A2, SLC2A5, PSMB7, PTK2, MEG3, FABP4, MAL, OAZ1, TAF7, GALNT6, IL16, AUTS2, FPR1, BAMBI, GPR65,
XPNPEP1, PLPPR4, IFIT1, COPS7A, SH3BGR, CKAP4, CAMK2B, TLR7, MYOM1, CLNS1A, WSB2, PLAUR, CYBC1, MSRB2, CD55, ASB13, COL10A1, HOXB7, PCK1, RGS10, NREP, LGI1, SMPX, PDHX, CIAO3,
ZNF189, RPS14P3, CLEC5A, LRP4, CSRP3, RHOBTB1, DMTF1, PI3, B4GALT5, NHS, WASHC5, DNM3, LOXL2, ADAM28, VCAN, STEAP1, SPINK4, EPYC, DSP, LILRA2, IL17RB, MDK, SERPINH1, PADI2, BAG3,
STATH, PSMD9, BBOX1, NDFIP1, CDK2AP2, B4GALT4, HOXB6, TPM3, MYL2, MECOM, PXMP2, AK4, APOLD1, UPK1B, SPRR1B, SPRR2B, AAMDC, ZFPM2, ZHX2, S100A2, ABHD3, COX4I1, LRRC15, PKP2, UGT2B28,
POU4F1, CALB2, PLXNC1, UBE2E3, ECI2, TESC, S100A9, IFRD2, PECR, HSD17B2, IFT20, CEL, NEK3, TMEM140, RPL35, ATP5F1C, CALML4, PRB4, SLC12A8, SLC15A2, TFF1, LEF1, MGAM, DNMT3A, VNN2,
TNNI1, ASPH, POLDIP2, EIF2S3, KRT5, UCHL1, ZNF423, GPC4, MYOZ2, GFPT2, TM6SF1, ACD, TTC1, NDUFB5, ATP9A, GAP43, PCOLCE, PYGM, TNFSF4, ALDH3B2, NTM, SSR2, ACYP2, SPRR1A, DHRS3

Decreased expression (246):
CAV1, NFATC3, RND3, TGM2, ACP5, BEX1, LGALS1, C1QB, TSPYL5, CD40, CPB1, STK26, MCOLN1, PALLD, GPNMB, DPYSL2, COL4A3, SOCS2, RNASE1, CXCL13, ALCAM, MT1E, NPY1R, CITED2, DUSP5,
KANK2, CXCL9, SSBP2, RHOBTB3, MT1G, C1QA, MFHAS1, DHCR24, ARHGAP29, GATA2, MT1F, SMAD7, GPX3, CHKB, NEAT1, IGFBP2, FKBP1B, FLRT3, ENPP2, EFNB2, HSD17B6, MGLL, C7, FLNA, ARL4A,
PTGS2, CES1, METRN, EPHX1, RBPMS, TNS1, SLC7A5, ZBED2, SLC43A3, HOPX, NDNF, IRS1, CLIC2, MT1X, PROM1, CCL19, CCL4, PLIN2, CPM, MAGEA3, CP, MMP7, TIMP1, EXPH5, NELL1,
HTATIP2, HPGD, PPP1R3C, C4BPA, ABCB6, H1-0, DNAJC12, GALC, TMEM106B, EXT1, LUM, EML3, TSPAN7, CCP110, CCL2, ADIRF, ENO2, CAPG, QPRT, CAST, TCEAL9, IL13RA2, CD44, EREG, MARCO,
CDC42EP3, GLS, RAPSN, TFAP2C, AMIGO2, SFTPC, CTSH, CEP15, GRAMD4, PGC, UBP1, CAV2, AMD1, AMOTL2, S100A14, IL18, AFF1, PON3, SERPING1, TAX1BP3, TPD52, TFB2M, RGS2, SERPINE2, SIDT2,
PDE2A, CCND1, BMI1, PTPRK, C1S, JCHAIN, CDC20, ATP6V1D, AKAP8L, C1R, CD320, PRKCB, PIN1, PLXNB2, KCNK3, CCDC47, TNFAIP2, SH3BGRL, CYP4B1, MIOS, APOD, PID1, TM9SF3, EMP3, MAOA,
PRSS21, TAGLN, VPS35L, SLCO1B3, ADCY9, CLU, KAZN, KRT7, ST6GAL1, MGP, MT1H, QPCT, TMSB15A, CXCL10, SUCLG2, TCTA, EZR, ESR1, MMP1, BST2, ZNF185, TGFB1, CYP2B6, GNA14, COL4A6,
FCGR2B, DSTN, LMO3, MLLT11, CERK, EIF3B, CDK13, SLC30A1, DNAJA3, DDIT3, NFASC, CRIP1, TPSAB1, CCL18, CHN2, ADGRL2, PUM2, CHGB, MT1M, GLUL, ID1, MXRA7, ZDHHC11, HSD11B1, DENND4C,
PLA1A, BCL2L1, CCNA2, DYNLL1, NEFH, ITGA8, HPSE, PNMA1, SFTPD, CTSW, DIXDC1, ADSS2, SCARA3, KLHL21, SFRP1, EMILIN1, CYP2A6, HSPA4L, PRELP, ACTN4, EIF2AK2, COBLL1, NPIPB3, PTGER4, LEPR,
MAN1C1, MTHFD1, ACSL1, HLA-DQA1, WASL, RCOR1, UBE2E1, NUPR1, PNPLA6, TADA2A, MOK, GSPT1, GEM, RAB38, ISL1, PLPP3, ITGB5, ID4, MT1HL1, GSTP1, SLC16A6

Link: https://ncbi.nlm.nih.gov/gene/3805
